# LJP009 HEPG2 24H-dabrafenib-3.33

Organism: Homo sapiens
Source: Enrichr library LINCS L1000 Chem Pert
Set type: genes differentially expressed after treatment with a drug or compound
Resource: https://clue.io/

Up-regulated or higher (63):
ADGRG1, ADH1B, APOD, ARHGEF2, ASNS, ASS1, ATP1A2, C6orf62, CARS1, CCDC92, CCNB1IP1, COLEC12, CPD, CXCL8, DACH1, DDIT4, EFS, EIF4EBP1, EMX2, ERBB2, FOLR1, GCNT1, GNAS, GPER1, HMOX1,
IARS1, IRX5, LAPTM4B, LOX, LPL, MAP1B, MDK, MT1M, MTHFD2, MYO10, MYO6, NR1D2, NRCAM, PARP2, PCK2, PHGDH, PPIC, PSAT1, RBKS, RBP4, RGS1, RNF130, SATB2, SCD, SLA,
SLC7A11, SNHG32, SRC, TCIM, TF, TGFBR2, TNC, TPD52L1, TSKU, TTC3, YARS1, ZCCHC24, ZIC1

Down-regulated or lower (55):
ACOT7, AKAP12, C7, CEACAM1, CFH, CILP, CNOT4, COL3A1, CYP27B1, DLK1, DPYSL3, FASTKD5, GABRP, GAL, GLRX, H3-3B, HK2, HMGCS1, HOPX, HSD11B1, HSPA8, IER3, IGF1, KLK11, KRT17,
LGALS3BP, MAGEA12, MAGEA3, MAGEA6, MAP2K3, MYCBP, PAWR, PTHLH, RBPMS, RGS5, S100A4, SERPINB5, SERPINE1, SERPINE2, SFRP4, SHC1, SLC20A1, SLC2A1, SLC5A3, SPARCL1, SPRY4, SPTAN1, STAP1, STK17A, SUPV3L1,
TCF21, TCF7L2, TM9SF3, VNN1, YWHAH
